Organism: Homo sapiens
Source: Enrichr library LINCS L1000 Chem Pert
Set type: genes differentially expressed after treatment with a drug or compound
Resource: https://clue.io/

Up-regulated or higher (106):
AKAP1, ATP2B2, MYO1F, ARIH1, C11orf71, HRH3, CAPN10, OAT, ATP2B3, ITCH, PID1, CARMIL1, ATP6V0A2, CA4, CNOT8, SNTB2, WASHC3, CYLD, NPAS2, DDB2, NR1H2, GAS1, APOA1, DNAAF11, ITGB4,
HADHA, CALM1, BMP15, SERPINA6, CCHCR1, HEBP1, NR0B2, P2RY13, KRT5, BNIP3L, NCOA3, BAZ2A, NPBWR2, TFAP2A, GJB3, CYFIP1, HDGFL3, MOG, ASB4, CCDC93, KIRREL1, CALU, CHD8, ATG9A, KRT31,
AHR, FGA, DR1, IGFBP1, HAB1, CYSLTR2, RAB11B, NR0B1, AURKA, KCNS3, ATP6V0E1, IKBKB, JMJD7, CASP1, GOLGA2, OR10J1, DGCR6L, L1CAM, PMP22, CD4, PLPBP, ARSD, NXT1, CDV3, TAX1BP1,
PKP3, AP2S1, TNFRSF11B, ZNF287, EDEM3, BGN, ITGA6, UBQLN2, KAZALD1, ABCG4, DOCK6, GMDS, RTN3, ANP32A, GNRHR, IL6ST, NOX4, CCN2, MAPRE3, ARPC2, ALPK1, ITGA4, KIR3DL1, ATP11B, GNL3L,
SH3BP5, EPS8, CCDC177, KIF18B, ITPK1, TAF6

Down-regulated or lower (58):
ABCC6 ACTB ADK AKR7A3 ALG8 ANKRD12 ASAH1 ATF7IP ATXN10 AURKA BMAL1 BTNL3 C2CD2 CD163 CD81 CDKN1B CENPS CHRNG CLN3 COG7 CPNE6 CTDP1 CTTN CXCL13 DAXX
DBH DCAF8 DIAPH1 DPP3 EMC8 EML3 EP300 GAP43 GRIP2 GTF3A HADH IL4R ILK ITSN1 KCNK10 LSR NEU2 NGRN NPEPL1 NPRL2 PKLR PXN RASGRP2 REEP4 SLC38A6
SLITRK2 SMNDC1 SMYD3 SOX11 SRPK3 YKT6 ZNF10 ZNF862

Gene list: CPC006 DV90 6H-BRD-A36630025-0.35
